# ethoxyquin-3764

Organism: Homo sapiens
Source: Harmonizome dataset CMAP Signatures of Differentially Expressed Genes for Small Molecules
Set type: small molecule perturbation
Association: gene-small molecule associations by differential expression of gene following small molecule perturbation
Measurement: gene expression by microarray

Increased expression (99):
SOX21, TP53TG5, IGF1R, H2BC15, ACOXL, GARNL3, SLC34A2, CD7, SRSF5, SULT4A1, PMS2P3, ZNF516, CLEC10A, GJA8, PLIN2, CYP2A6, TEF, NUMA1, SLC12A4, FGF18, KIR2DL1, OLFML2B, IGHG1, ITPR2, COL10A1,
SEMA5A, FHIT, DTNA, GFI1, CASP2, LY6G6C, USP29, KIAA1549L, ZNF223, TFR2, PAPPA2, ALPK1, SLC5A4, CHRNA4, SP1, EXOSC2, EHD2, KLHL22, SLCO2B1, OXCT2, MAP1B, RGS12, SIGLEC8, COL17A1, ATP2B3,
POU1F1, PHF3, TP53I11, FOSL2, SMARCA2, C1QTNF3, ZNF280A, TMEM144, KLK12, TBC1D1, CNTFR, ASTN1, NCALD, HEYL, BCAS1, VHL, ERN2, SPTBN1, BMP5, TLK1, TBCD, HNF4A, ATP10B, SPAG8, ARSA,
KLF13, RNF208, BEGAIN, SRSF7, PAPPA, MPPE1, SYMPK, ATN1, ESR1, IDS, KRT32, PCDH11Y, SLC6A20, H1-6, CD40, MS4A2, ICAM2, ZNF646, CRHR1, PRY, EGFL7, WDR62, SFTPB, C2orf72

Decreased expression (98):
ACBD4, ADAM23, APBB3, ARHGAP22, BAX, BTBD8, C1orf105, CBL, CCDC106, CD34, CHMP6, CINP, CPED1, CPLANE1, CPNE7, CXCL3, CYBRD1, DDX54, EGLN3, FAM204A, FKBP10, FLCN, FMOD, GALT, GAS2,
GCNT3, GEMIN8, GNA13, GPR19, H2AC4, H2BC14, HOXC11, HROB, IFNA17, IL22, INO80D, IPO8, JCAD, KCNJ2, LIMD2, LRRC15, LY86, MAP3K7CL, METTL25B, MN1, NAA80, NADSYN1, NELL2, NGF, NOCT,
NPIPB15, NPM3, OLFML2A, OR12D2, OR2F1, ORAI3, OVOL1, PDE12, PLAAT4, PLEKHF1, PLXNA3, PPP1R3C, PRSS53, PTGS2, R3HCC1L, RABL6, RFPL3, RNF122, RNF125, RNF43, S100A3, SCD5, SCN8A, SCNN1B, SEC14L5,
SETD1A, SGK2, SH3TC1, SLC22A14, SLC25A40, SLC2A9, SLC66A1, SPATA2L, STK16, STXBP5L, SYTL2, TRIM9, TSPAN2, VLDLR, WDR25, WFDC2, YIF1B, ZFHX2, ZNF573, ZNF671, ZNF767P, ZNF768, ZNF816
